Nfe2l2 Mutation mouse GSE35160 sample 624
Mus musculus, Enrichr library Gene Perturbations from GEO

Study: GSE35160
Set type: genes differentially expressed after knockdown, knockout, mutation or overexpression of the named gene
Resource: http://www.ncbi.nlm.nih.gov/geo/

Up-regulated or higher (313):
5430421N21RIK, A030003K21Rik, A030005K14Rik, A030005L19Rik, A030014E15Rik, Acaa2, Ace2, Acsl1, Actb, Actn4, Adipoq, Agpat5, Anapc5, Anp32e, Anxa1, Apoe, Arg1, Bnc1, Atp1a1, Atp1b4, Atp5f1b, Atp5f1d, B130021B11Rik, Basp1, BC094435,
Bex1, Bgn, C1qbp, Ca3, Calhm4, Calm2, Calml3, Cav1, Ccl27al, Ccnd1, Ccnd2, Ccnl1, Cct6a, Cdkn1a, Ckb, Clca2, Cldn4, Clic4, Clu, Cnfn, Col1a1, Col1a2, Col3a1, Col6a3, Cop1,
Cox4i1, Cox6b1, Cpm, Crct1, Crym, Csde1, Ctps1, Ctse, D730001G18RIK, Dag1, Dapl1, Dbi, Dcn, Dct, Ddx3x, Dek, Dnaja1, Dsc3, Dynll2, Egr1, Eid1, Eif2s2, Eif2s3x, Eif3a, Eif3c,
Eif3d, Eif3e, Eif4a1, Elovl3, Elovl5, Elovl6, Epcam, Fau, Fbp1, Fkbp9, Flrt3, Fstl1, Fus, Fxyd3, G3bp2, Gm10269, Gm10335, Gm11847, Gm13363, Gm13430, GM20253, Gm2710, Gm5526, Gm5643, Gm7544,
Grhl1, H19, H1f0, H2ax, H2bc13, H2bc4, H3f3a, Hba-a2, Hbb-b1, Hmgb1, Hmgb3, Hmgcs1, Hmgn2-ps1, Hnrnpf, Hnrnpu, Hopx, Id4, Iffo2, Igf2, Irf6, Irs1, Itih5, Itprid2, Ivl, Krt12,
Krt15, Krt25, Krt26, Krt27, Krt28, Krt31, Krt32, Krt33a, Krt33b, Krt34, Krt35, Krt6b, Krt71, Krt72, Krt73, Krt75, Krt77, Krt79, Krt85, Krtap1-5, Krtap10-4, Krtap11-1, Krtap13-1, Krtap16-1, KRTAP16-6,
Krtap17-1, Krtap19-1, Krtap19-3, Krtap19-4, Krtap19-5, Krtap19-9b, Krtap2-4, Krtap21-1, Krtap22-2, Krtap28-13, Krtap3-1, Krtap3-3, Krtap4-1, Krtap4-13, Krtap4-16, Krtap4-2, Krtap4-25, Krtap4-6, Krtap4-7, Krtap5-2, Krtap6-1, Krtap6-2, Krtap6-3, Krtap6-5, Krtap6-7,
Krtap7-1, Krtap8-1, Krtap9-1, Krtap9-20, Krtap9-22, Krtap9-3, Lap3, Lbr, Lce1f, Lce1m, Lgals1, Lgals7, LOC100044627, LOC100048552, Lpl, Lratd1, Lrrc15, Lum, Lyg2, Macroh2a1, Magoh, Malat1, Marcks, Mki67, Mlana,
Mlf2, Mup7, Myl1, Myl6, Mylpf, Naca, Ndufc1, Nedd4, Nfib, Npm1, Nrep, Oxct1, Pabpc1, Padi3, Pank3, Pbrm1, Pcbp1, Pcna, Pcnp, Pdap1, Pdcd4, Pebp1, Penk, Plin2, Pmel,
Postn, Prnp, Prr9, Psapl1, Psmd8, Psors1c2, Ptgds, Ptma, Ptp4a2, Ranbp1, Rapgef2, Rasl11b, Rbmxl1, Rnaset2b, Rnf145, Rnf149, Rpl17-ps10, Rpl17-ps9, Rpl18, Rpl18a, Rpl22l1, Rpl23, Rpl24, Rpl26, Rpl28,
Rpl31-ps12, Rpl32, Rpl34, Rpl36a, Rpl4, Rpl7a, Rps10, Rps11, Rps15, Rps25, Rps27rt, Rps4l, Rps8, S100a14, S100a3, S100a6, Scd1, Scd2, Serbp1, Set, Shh, Slc30a1, Slc39a10, Slc39a8, Slc7a1,
Smc4, Snrpd2, Acat2, Sparc, Sprr1a, Srsf5, Stfa2l1, Stmn1, Stt3b, Sumo1, Swi5, Sytl2, Tab2, Taf13, Tceal7, Tceal9, Tchhl1, Timp3, Tma7, Tmsb10, Tmsb4x, Tnnc2, Tnnt3, Tnxb, Tuba1a,
Tuba1b, Tubb5, Ubb-ps, Uqcrb, Uqcrc2, Vsig8, Wfdc21, Xist, Ybx1, Ybx3, Ywhae, Zbtb35, Zc3h11a

Down-regulated or lower (287):
3000002C10Rik, 9130221J17Rik, Loricrin, Abcb6, Abcc1, Abcc3, Abcc4, Abhd4, Acot7, Acox2, Adh1, Adh7, Adtrp, Ahnak2, Akirin1, Akr1b8, Alad, Aldh1a7, Aldh3a1, Aldh9a1, Aldoa, Ampd3, Anxa4, Aplnr, Aqp1,
Arrdc4, Asprv1, Atp6v0c, Atp6v1a, Avpi1, Bach1, Bbln, BC100530, Blmh, Blvrb, Bnip3, Bpifc, Calm4, Capn1, Capns1, Cat, Cavin3, Cbr1, Cbr3, Cd151, Cdc34, Cdsn, Cers3, Cfd, Cltc,
Cnbp, Coxfa4, Cracdl, Creg1, Crip2, Cst3, Cst6, Csta1, Cstb, Ctsd, Cyb5a, Cyp2b19, Cyp2g1, Cyp4f39, Cysrt1, Degs1, Dmkn, Dnaja2, Dsc1, Dusp1, Dynlt1a, Eif4ebp1, Elovl1, Endou, Eno1b,
Ephx1, Eps8l2, Erdr1x, Ero1a, Esd, F3, Fabp5, Fbxo2, Fgfbp1, Flg, Flna, Fth1, Ftl1, Ftl2-ps, G6pd2, G6pdx, Gabarapl1, Gapdh, Gclc, Gclm, Gja1, Glo1, Glrx, Gltp, Gm12508,
Gm16374, GM19420, GM19558, Gm3150, GM3601, Gm4076, Gm5805, Gm6402, Gm8225, Gm94, Gm9790, Gpi1, Gpld1, Gprin2, Gpx2, Gss, Gsta1, Gsta2, Gsta3, Gsta4, Gstm1, Gstm2, Gstm5, Gsto1, Gstp1,
Gsr, H2az1, H60c, Hadh, Heph, Hint1, Hk1, Hmox1, Hrnr, Hspb1, Htatip2, Dap, Ifrd1, IL1F9, Il36b, Insig2, Irx3, Klk8, Kplce, Kprp, Krt1, Krt10, Krt14, Krt16, Krt78,
Krtdap, Lce1a1, Lce1a2, Lce1b, Lce1c, Lce1d, Lce1h, Lce1i, Lgals3, Lipm, LOC100503721, LOC100504949, Lxn, Lypd3, Mafg, Map2k3, Mboat2, Mest, Mfsd6, Mgst1, Mgst2, Mid1ip1, Mocos, Morf4l2, Mreg,
Mt4, Ndufv1, Neat1, Nfe2l2, Nhp2, Nqo1, Oaz1, Oser1, Osgin1, Pafah2, Pgam1, Pgd, Pgrmc1, Pir, Pkm, Pla2g7, Plk3, Pof1b, Polr3g, Ppard, Ppp1ca, Ppp2r1a, Prdx1, Prdx6, Prr13,
Psma2, Psma5, Psmb4, Psmb5, Psmd5, Ptges3, Ptgr1, Rab11a, Rab15, Ran, Rarres1, Rhob, Rpl14, Rpl14-ps1, Rpl27a, Rpl31-ps17, Rpl39-ps1, Rplp0, Rplp1, Rps18-ps6, Rps24, Rps6-ps4, S100a11, Scpep1, Sdc1,
Sdcbp2, Sdr16c6, Sdr42e1, Sec24d, Serp1, Serpinb11, Serpinb12, Serpinb3c, Serpinb5, Sfn, Slc19a2, Slc1a4, Slc22a23, Slc25a5, Slc2a1, Slc3a2, Slc40a1, Slc48a1, Slc6a9, Slc7a11, Slpi, Sprr2d, Sprr2h, Sprr5, Sqor,
Sqstm1, Srxn1, Sult2b1, Syngr2, Taldo1, Me1, Tchh, Tgm3, Tkt, Tlcd3a, Tmem165, Tmem40, Tmprss4, Tomm5, Tppp3, Tpt1, Trex2, Trim29, Tspan17, Tspo, Tuba4a, Tubb2a, Twf1, Txn1, Txnrd1,
Ubc, Ubl3, Ugdh, Ugt1a10, Urah, Vcp, Vim, Yod1, Ypel3, Ywhag, Zfand5, Zfp706
